# AE-03-MJ64_0.01uM

Organism: Homo sapiens
Source: Harmonizome dataset NIBR DRUG-seq U2OS MoA Box Gene Expression Profiles
Set type: drug perturbation
Association: gene-drug perturbation associations by differential expression of gene following drug perturbation
Measurement: gene expression by RNA-seq

Dose=0.01uM, Acetic acid, 2-[4-[[4-(6-methoxy-3-pyridinyl)-5-[4-(trifluoromethoxy)phenyl]-2-thiazolyl]methoxy]-2-methylphenoxy]-, PPARdelta Agonists targeting PPARD (Novartis, 11663931)

Increased expression (13):
APRT, RPLP2, COX8A, EIF5AL1, ATOX1, PPDPF, IMPDH2, SNRPB, C19orf33, RPL35A, PGP, MYL2, LGALS1

Decreased expression (8):
- SLC29A4 (solute carrier family 29 member 4)
- EIF1 (eukaryotic translation initiation factor 1)
- CHURC1 (churchill domain containing 1)
- SETD7 (SET domain containing 7, histone lysine methyltransferase)
- PRRC1 (proline rich coiled-coil 1)
- TMEM138 (transmembrane protein 138)
- TP53 (tumor protein p53)
- TYMS (thymidylate synthetase)

Link: https://pubchem.ncbi.nlm.nih.gov/compound/11663931
